# Epirubicin (hydrochloride)_SNU-1

Organism: Homo sapiens
Source: Harmonizome dataset Tahoe Therapeutics Tahoe 100M Perturbation Atlas
Set type: drug perturbation
Association: gene-drug perturbation associations by differential expression of gene following drug perturbation
Measurement: gene expression by RNA-seq

Epirubicin (hydrochloride) perturbation in SNU-1 cell line (Tahoe Therapeutics)

Increased expression (100):
- MDM2 (MDM2 proto-oncogene)
- TXNRD1 (thioredoxin reductase 1)
- RPS6 (ribosomal protein S6)
- STAT1 (signal transducer and activator of transcription 1)
- POLR2A (RNA polymerase II subunit A)
- FLNB (filamin B)
- HSP90AB1 (heat shock protein 90 alpha family class B member 1)
- MTHFD1L (methylenetetrahydrofolate dehydrogenase (NADP+ dependent) 1 like)
- EEF1A1 (eukaryotic translation elongation factor 1 alpha 1)
- EEF2 (eukaryotic translation elongation factor 2)
- ASCC3 (activating signal cointegrator 1 complex subunit 3)
- RPS2 (ribosomal protein S2)
- PABPC1 (poly(A) binding protein cytoplasmic 1)
- GAPDH (glyceraldehyde-3-phosphate dehydrogenase)
- PRRC2C (proline rich coiled-coil 2C)
- PCBP2 (poly(rC) binding protein 2)
- GBE1 (1,4-alpha-glucan branching enzyme 1)
- ADAM10 (ADAM metallopeptidase domain 10)
- BNIP3 (BCL2 interacting protein 3)
- PYGB (glycogen phosphorylase B)
- TBC1D5 (TBC1 domain family member 5)
- PTPRG (protein tyrosine phosphatase receptor type G)
- BNIP3L (BCL2 interacting protein 3 like)
- EIF2AK2 (eukaryotic translation initiation factor 2 alpha kinase 2)
- RPS19 (ribosomal protein S19)
- ARID4B (AT-rich interaction domain 4B)
- NPM1 (nucleophosmin 1)
- B2M (beta-2-microglobulin)
- SLC1A3 (solute carrier family 1 member 3)
- RBM25 (RNA binding motif protein 25)
- SHC1 (SHC adaptor protein 1)
- NAMPT (nicotinamide phosphoribosyltransferase)
- TNFRSF10B (TNF receptor superfamily member 10b)
- HSPA8 (heat shock protein family A (Hsp70) member 8)
- VMP1 (vacuole membrane protein 1)
- NUP58 (nucleoporin 58)
- RBM39 (RNA binding motif protein 39)
- CCNL1 (cyclin L1)
- GCLM (glutamate-cysteine ligase modifier subunit)
- DDB2 (damage specific DNA binding protein 2)
- KDM6A (lysine demethylase 6A)
- SRRM2 (serine/arginine repetitive matrix 2)
- ELOVL5 (ELOVL fatty acid elongase 5)
- RPL4 (ribosomal protein L4)
- PARP14 (poly(ADP-ribose) polymerase family member 14)
- ZFAND3 (zinc finger AN1-type containing 3)
- RPS3 (ribosomal protein S3)
- GPHN (gephyrin)
- TRIP12 (thyroid hormone receptor interactor 12)
- PNN (pinin, desmosome associated protein)
- LUC7L3 (LUC7 like 3 pre-mRNA splicing factor)
- SLMAP (sarcolemma associated protein)
- GOLGA4 (golgin A4)
- MSI2 (musashi RNA binding protein 2)
- NCOR1 (nuclear receptor corepressor 1)
- EIF4G2 (eukaryotic translation initiation factor 4 gamma 2)
- SRPK2 (SRSF protein kinase 2)
- CNOT6L (CCR4-NOT transcription complex subunit 6 like)
- BCLAF1 (BCL2 associated transcription factor 1)
- IMMP2L (inner mitochondrial membrane peptidase subunit 2)
- RPLP2 (ribosomal protein lateral stalk subunit P2)
- NBAS (NBAS subunit of NRZ tethering complex)
- RPS12 (ribosomal protein S12)
- ZMAT3 (zinc finger matrin-type 3)
- ADAR (adenosine deaminase RNA specific)
- TPI1 (triosephosphate isomerase 1)
- ALDH3A2 (aldehyde dehydrogenase 3 family member A2)
- FER (FER tyrosine kinase)
- ZNFX1 (zinc finger NFX1-type containing 1)
- RTN4 (reticulon 4)
- REV3L (REV3 like, DNA directed polymerase zeta catalytic subunit)
- EEF1G (eukaryotic translation elongation factor 1 gamma)
- PTK2 (protein tyrosine kinase 2)
- SET (SET nuclear proto-oncogene)
- WSB1 (WD repeat and SOCS box containing 1)
- NUCKS1 (nuclear casein kinase and cyclin dependent kinase substrate 1)
- BAZ2A (bromodomain adjacent to zinc finger domain 2A)
- PRRC2B (proline rich coiled-coil 2B)
- MED13L (mediator complex subunit 13L)
- AP2B1 (adaptor related protein complex 2 subunit beta 1)
- AP3B1 (adaptor related protein complex 3 subunit beta 1)
- YBX1 (Y-box binding protein 1)
- MINDY2 (MINDY lysine 48 deubiquitinase 2)
- RPL37A (ribosomal protein L37a)
- RPL3 (ribosomal protein L3)
- HSD17B12 (hydroxysteroid 17-beta dehydrogenase 12)
- ZNF37A (zinc finger protein 37A)
- DSTN (destrin, actin depolymerizing factor)
- RPS23 (ribosomal protein S23)
- CEP85L (centrosomal protein 85L)
- RNF213 (ring finger protein 213)
- SPAG9 (sperm associated antigen 9)
- RPS17 (ribosomal protein S17)
- MON2 (MON2 regulator of endosome-to-Golgi trafficking)
- TRIO (trio Rho guanine nucleotide exchange factor)
- MACF1 (microtubule actin crosslinking factor 1)
- NQO1 (NAD(P)H quinone dehydrogenase 1)
- ZNF638 (zinc finger protein 638)
- COG5 (component of oligomeric golgi complex 5)
- CSF1 (colony stimulating factor 1)

Decreased expression (100):
PDE4B, RBMS3, CPED1, HSPA5, PDE4D, VCL, NFAT5, SSBP2, ERO1A, NPAS2, FOXP1, NFE2L2, BMP10, ZEB1, TJP1, HDAC9, TMSB4X, PDGFC, INTS6, GNB1, IARS1, NBEA, ITGB1, TPT1, HSP90B1,
ACTG1, CAMKMT, ARHGEF10, INPP4B, EIF4A2, LPP, GARS1, ZNF608, FER1L6, TBL1XR1, CRPPA, MYO5C, EPS8, ANXA1, RPS4Y1, IFI16, SOX6, RAB27B, TACC2, SLC7A1, PPM1B, CRIM1, TMEM65, SLC38A2, IRF2BP2,
HERPUD1, PDE7B, SCD, TNFRSF11B, CYB5B, MACROD2, CD55, RPS6KA3, LCORL, NAA15, BCL2, BACH2, EGFR, AHNAK, SEMA3A, NAB1, ASXL1, CDC73, CREB5, TAS2R14, BCOR, TTC3, SLC7A11, RTN3, ADAM32,
GALNT5, MSRB3, SPRY2, CACNB4, LOC102724023, EPC2, SPTAN1, KLF3, NRF1, TRMT11, LDHA, CCDC138, GFPT1, ARL4C, ECT2, CENATAC, NFIA, TMEM135, SH3TC2, GLI2, TIAM2, RPL35A, SMC4, TXK, TRIOBP
